# Tanaproget

Organism: Homo sapiens
Source: Enrichr library LINCS L1000 Chem Pert Consensus Sigs
Set type: genes differentially expressed after treatment with a drug or compound
Resource: https://maayanlab.cloud/sigcom-lincs/#/Download

Up-regulated or higher (238):
A2M, ADH5, ADIRF, AGT, ARHGEF10, ARHGEF2, ARMCX2, ARPC1B, ASNS, ASS1, ATF4, ATP1A2, ATP5MC2, ATP8B1, BASP1, BEX1, BEX3, BEX4, BGN, BST2, C9, CA2, CAPRIN2, CASP1, CBS,
CCL20, CDH6, CDO1, CELF2, CFB, CFDP1, CFH, CHAC1, CHL1, CHMP4A, CHST15, COL3A1, CRABP2, CRP, CSTA, CTH, CUEDC2, CXCL12, CXCL14, CYBA, CYP3A5, DDIT3, DDIT4, DOK5, DPH5,
DSG2, DUSP11, EEF1A2, EIF2S2, EIF4EBP1, EIF5, ERAP1, FABP1, FABP4, FABP5, FEZ2, FHL1, FKBP11, FTO, GABBR1, GAREM1, GAS2, GDF15, GMDS, GMFG, GOLGA8A, GOLT1B, GOT1, GPM6A, GPM6B,
GRB10, GTF2H3, HAMP, HAX1, HCLS1, HSPA8, HTRA1, IFI27, IFI44L, IFI6, IFIT1, IFIT3, IFITM1, IFITM2, IFRD1, IGF1, IMPDH2, INHBE, IRF9, ISOC1, KIF1A, KLHL41, KRT20, LEPR, LGALS3BP,
LGALS4, LMO2, LOX, LPL, LSM5, LXN, LYZ, MAF, MAGED1, MAGI2, MAPKAPK2, MCTS1, METTL9, MOCOS, MRPS30, MSRB2, MT1E, MT1F, MT1HL1, MT1M, MTHFD2, MX2, NDN, NEBL, NFASC,
NGRN, NNMT, NOTCH2NLA, NPIPB3, NREP, NUPR1, NUSAP1, OGFOD1, OGT, OPHN1, PAK1IP1, PAPSS2, PCK2, PCOLCE, PDE4DIP, PDGFRA, PEG3, PFKM, PHGDH, PID1, PKP2, PLEKHA5, PMP2, POSTN, POU2AF1,
PPBP, PPOX, PRDX2, PROM1, PSAT1, PSMB10, PSMB8, PSMB9, PTEN, PTN, PTPRD, PTPRN2, PTX3, PXDN, PYCR1, PYROXD1, RCN1, RGS4, RGS5, RND3, RPS27L, RPS4Y1, RPS6KA2, RSL1D1, RTN2,
RUNX1, RUVBL1, S100P, SCG2, SCG5, SELENOP, SEMA5A, SEMA6A, SEZ6L2, SH3YL1, SHMT2, SIRT5, SLC25A37, SLC2A10, SLC38A1, SLC6A1, SLC7A1, SNCA, SORBS3, SOX11, STC2, STK10, STMN2, SUCLG2, SUPV3L1,
TAC1, TCF7, TFF1, THBS2, THY1, TLR4, TM2D3, TMEM176A, TMEM176B, TNFRSF10B, TNKS, TNNT1, TPBG, TRIB3, TRIM22, TRIM58, TRIM8, TSPO, TUBB2B, UQCRC2, UROD, VCAM1, VEGFA, VNN1, XBP1,
XPNPEP1, XPOT, ZBTB20, ZIC1, ZKSCAN1, ZNF160, ZNF22, ZNF611, ZNF665, ZNF721, ZNF83, ZNF91, ZSCAN18

Down-regulated or lower (249):
ABHD4, ACP5, ACSL3, ACTG2, ACTN1, ACTN4, ADM, AGR2, AK4, AKAP12, AKR1B10, AKR1C3, ALAD, ALDH1A1, ALDH3A1, ALDH3B2, AMIGO2, APMAP, ARHGEF18, ARHGEF3, ARL6IP5, ARL8B, ASPH, ATP6V0E1, ATRN,
BAG2, BAG3, BICD2, CADM1, CCNA2, CCNF, CCR2, CD46, CDC42, CDC42EP4, CDS2, CDSN, CEACAM1, CEACAM6, CENPE, CES1, CHI3L2, CHPT1, CLDN4, CLEC2B, CLIC3, CLSTN2, CLU, CNN1, COL15A1,
COL18A1, COL4A2, CPM, CRIP1, CRNKL1, CSGALNACT1, CST6, CTSA, CTSC, CTSH, CTSV, CTSZ, CXCL5, CYP1B1, CYP24A1, CYP26B1, DCBLD2, DEPTOR, DIO2, DKK1, DNAJB1, DNAJC12, DOCK10, DPP4, DRC9,
DUSP5, EEIG1, ELOVL5, ENAH, EPHB2, EPHX1, EPHX3, ESPL1, FBXO11, G6PD, GADD45G, GALNT12, GALNT2, GALNT7, GCNT3, GEM, GLA, GLO1, GLS, GNA11, GNAI1, GNG11, GRK5, GZMB, HHEX,
HLA-DQB1, HMGCS1, HOPX, HPGD, HPSE, HSPA1A, HSPA2, HSPA6, HSPB8, HSPH1, IARS2, IDE, IDI1, IFT81, IGF2BP3, IGSF3, IL1RN, INSL4, IRS2, ITGA9, ITPR1, JMJD6, KANK2, KDM6B, KIF14,
KLK11, KRT13, KRT81, LAPTM4B, LBH, LGR4, LIMCH1, LPAR6, LRBA, LRP5, LTF, LYN, LYST, MAGEB2, MALL, MFAP4, MGAM, MGST2, MLLT11, MMP1, MMP12, MYH11, MYLK, MYRF, NDST1,
NEDD9, NEK2, NFE2L3, NKX2-1, NLRP2, NPLOC4, NR0B1, NRP1, ODAM, OPN3, OSTM1, OTULINL, P4HA2, PALLD, PANK2, PAX5, PCNA, PDZK1IP1, PERP, PGC, PHLDA2, PHTF1, PIR, PLAAT3, PLAU,
PLPP1, PLS1, PMP22, PON3, PPP1R13B, PRAME, PSMB6, PSMD2, PSMD3, RARRES1, RBM47, RBMS1, RBPMS, RCOR1, RELB, RFX5, RHOB, RNASE1, RNF167, RPS26, RRS1, RUNX3, S100A2, S100A7, SC5D,
SCEL, SCGB1A1, SCNN1A, SCPEP1, SEMA4D, SERPINB7, SFRP1, SHB, SIK1, SLC27A2, SLC5A6, SLC7A7, SMAD7, SNRPB, SOCS1, SPINT2, SPP1, SPTSSA, SQLE, SRC, SSX1, STAP1, STC1, TACC2, TBC1D9,
TBX3, TEX10, TGFA, TGFBI, TGFBR2, TGM2, TKTL1, TLR1, TM7SF2, TMC5, TMEM230, TMEM70, TPSAB1, TPSB2, TSPOAP1, TUBA4A, UCHL1, VAV3, WDR26, WLS, WT1, ZBTB18, ZNF586, ZNF750
